Organism: Homo sapiens
Source: Enrichr library LINCS L1000 Chem Pert
Set type: genes differentially expressed after treatment with a drug or compound
Resource: https://clue.io/

Up-regulated or higher (36):
AGER ARHGAP11A ATP6V0C AVP BCL6 C6orf62 CADM4 CAPN9 CBLL1 CCDC25 CPNE6 DNASE2 DYNC1LI2 EID1 FEN1 GTF2E2 H2BC4 IER3IP1 IL17RC IL1R1 KCTD14 KNOP1 KRT4 LHFPL6 LRCH1
MAPKBP1 PIN1P1 PNP PPP2R5D PRRC2A PSG3 RAD50 SBSPON SRCAP TAF1A TGFB2

Down-regulated or lower (68):
ABCA1, ABCF1, ADAM22, AGRP, AMACR, AMDHD2, ANGPTL2, ANXA4, ANXA5, ARHGAP35, BCL6, BHLHE40, CALU, CASP10, CASP3, CCN2, CD83, CDKN1C, CGGBP1, CHIC2, COPS7A, CSTF2T, CYLD, CYP27B1, CYP46A1,
DLEC1, DMAC2L, DNAJA3, DNALI1, DOC2B, DSG2, ECI2, EED, EIF5, ERAP1, FAM149B1, FCER1G, FDFT1, FLAD1, FTCD, FUCA1, GALNT7, GJB1, GJC2, GPATCH2, HROB, HSD17B11, IGFBP1, IQGAP1, JMJD6,
KLHL21, LSM14A, LYRM1, MAP2K5, NPRL2, NRG1, PTK2B, RAD51C, RHOV, RPN1, RXYLT1, SH3BP5, SORBS3, STAT3, STAT5B, TOMM70, USP1, WASHC5

Gene set: CPC009 PC3 6H-BRD-K79222491-10.0
